Organism: Homo sapiens
Source: Harmonizome dataset CMAP Signatures of Differentially Expressed Genes for Small Molecules
Set type: small molecule perturbation
Association: gene-small molecule associations by differential expression of gene following small molecule perturbation
Measurement: gene expression by microarray

Increased expression (100):
- ACKR5 (atypical chemokine receptor 5)
- AGPAT3 (1-acylglycerol-3-phosphate O-acyltransferase 3)
- AHSP (alpha hemoglobin stabilizing protein)
- ALDH1L1 (aldehyde dehydrogenase 1 family member L1)
- ALDH3A2 (aldehyde dehydrogenase 3 family member A2)
- AREG (amphiregulin)
- ARMC9 (armadillo repeat containing 9)
- ASPHD1 (aspartate beta-hydroxylase domain containing 1)
- B3GALNT1 (beta-1,3-N-acetylgalactosaminyltransferase 1 (Globoside blood group))
- B4GALT2 (beta-1,4-galactosyltransferase 2)
- BIK (BCL2 interacting killer)
- BTN3A1 (butyrophilin subfamily 3 member A1)
- CD37 (CD37 molecule)
- CDC25C (cell division cycle 25C)
- CDC42EP4 (CDC42 effector protein 4)
- CEP41 (centrosomal protein 41)
- CLCF1 (cardiotrophin like cytokine factor 1)
- CNNM4 (cyclin and CBS domain divalent metal cation transport mediator 4)
- CNTNAP1 (contactin associated protein 1)
- COLQ (collagen like tail subunit of asymmetric acetylcholinesterase)
- COX6A2 (cytochrome c oxidase subunit 6A2)
- CREM (cAMP responsive element modulator)
- CUL2 (cullin 2)
- CYP2D6 (cytochrome P450 family 2 subfamily D member 6 (gene/pseudogene))
- DDX28 (DEAD-box helicase 28)
- DEAF1 (DEAF1 transcription factor)
- DGCR11 (DiGeorge syndrome critical region gene 11)
- DHODH (dihydroorotate dehydrogenase (quinone))
- DZIP3 (DAZ interacting zinc finger protein 3)
- EFR3B (EFR3 homolog B)
- ERN2 (endoplasmic reticulum to nucleus signaling 2)
- FAM50B (family with sequence similarity 50 member B)
- FBXO22 (F-box protein 22)
- FGF18 (fibroblast growth factor 18)
- GRIP2 (glutamate receptor interacting protein 2)
- GRM1 (glutamate metabotropic receptor 1)
- GRSF1 (G-rich RNA sequence binding factor 1)
- GSK3A (glycogen synthase kinase 3 alpha)
- HCFC1R1 (host cell factor C1 regulator 1)
- HNRNPU (heterogeneous nuclear ribonucleoprotein U)
- ICOSLG (inducible T cell costimulator ligand)
- ILRUN (inflammation and lipid regulator with UBA-like and NBR1-like domains)
- IQCE (IQ motif containing E)
- JADE3 (jade family PHD finger 3)
- KAT8 (lysine acetyltransferase 8)
- LATS1 (large tumor suppressor kinase 1)
- LDHC (lactate dehydrogenase C)
- LYRM9 (LYR motif containing 9)
- MAPRE2 (microtubule associated protein RP/EB family member 2)
- MEOX2 (mesenchyme homeobox 2)
- MFN2 (mitofusin 2)
- MYBPC3 (myosin binding protein C3)
- MYL4 (myosin light chain 4)
- MYOZ1 (myozenin 1)
- NCAPH2 (non-SMC condensin II complex subunit H2)
- NFKBIB (NFKB inhibitor beta)
- NOX1 (NADPH oxidase 1)
- NQO1 (NAD(P)H quinone dehydrogenase 1)
- OAZ3 (ornithine decarboxylase antizyme 3)
- PAPOLG (poly(A) polymerase gamma)
- PDE12 (phosphodiesterase 12)
- PDLIM2 (PDZ and LIM domain 2)
- PDLIM7 (PDZ and LIM domain 7)
- PLA2G2A (phospholipase A2 group IIA)
- PRDM10 (PR/SET domain 10)
- PRR4 (proline rich 4)
- PYGB (glycogen phosphorylase B)
- QTRT1 (queuine tRNA-ribosyltransferase catalytic subunit 1)
- RAD51B (RAD51 paralog B)
- RAD52 (RAD52 DNA repair protein)
- RBFOX2 (RNA binding fox-1 homolog 2)
- RGS19 (regulator of G protein signaling 19)
- RHOD (ras homolog family member D)
- RUNX1 (RUNX family transcription factor 1)
- SLAMF7 (SLAM family member 7)
- SLC20A2 (solute carrier family 20 member 2)
- SLC29A3 (solute carrier family 29 member 3)
- SLC35F6 (solute carrier family 35 member F6)
- SLC9D1 (solute carrier family 9 member D1)
- SNCA (synuclein alpha)
- SNX13 (sorting nexin 13)
- SPDEF (SAM pointed domain containing ETS transcription factor)
- SPTAN1 (spectrin alpha, non-erythrocytic 1)
- SSTR4 (somatostatin receptor 4)
- ST3GAL4 (ST3 beta-galactoside alpha-2,3-sialyltransferase 4)
- ST6GAL1 (ST6 beta-galactoside alpha-2,6-sialyltransferase 1)
- TBKBP1 (TBK1 binding protein 1)
- TBX5 (T-box transcription factor 5)
- TGFB3 (transforming growth factor beta 3)
- UCN (urocortin)
- ULK2 (unc-51 like autophagy activating kinase 2)
- WFDC2 (WAP four-disulfide core domain 2)
- WWC1 (WW and C2 domain containing 1)
- ZBTB33 (zinc finger and BTB domain containing 33)
- ZER1 (zyg-11 related cell cycle regulator)
- ZFYVE9 (zinc finger FYVE-type containing 9)
- ZNF428 (zinc finger protein 428)
- ZNF510 (zinc finger protein 510)
- ZNF710 (zinc finger protein 710)
- ZNF783 (zinc finger protein 783)

Decreased expression (99):
ANAPC2, ANKRD13C-DT, ANKRD55, APPL2, ARRB1, ATP8B2, BPGM, C1orf56, C2CD2, CDKL3, CEL, CES3, CHMP6, CIC, CKB, CLGN, CTSK, DGAT1, DUSP2, DYRK3, EEF2KMT, FHL3, FKBP9, FUT8, GDAP1,
GNA12, GNL1, GNL3LP1, GPNMB, H2BC17, H4C4, HERC3, HERC6, HRAS, IFI30, IFIT3, IL4R, IPPK, JUNB, KCNMB3, KIF13B, KLF2, LILRA6, LRP3, LY96, MACF1, MAFB, MAP3K8, MAPKBP1, MMP2,
MRPL44, MX1, NAA80, NBEAL2, NHEJ1, NT5C, NT5M, OTUD3, PIAS3, PKN1, PNOC, PPM1E, PPM1H, PROCR, RAB13, RABL6, RPL23AP32, RUSC2, SALL2, SGCE, SGMS1, SH2D3C, SLC16A4, SLC39A1, SMUG1,
SPAG4, SPIDR, TAB1, TGFBRAP1, THBS4, THEM6, TOR4A, TRAF6, TRIM36, TRPS1, TUBA3C, UBXN2B, UPP1, YIPF3, ZBED1, ZCWPW1, ZNF10, ZNF254, ZNF506, ZNF573, ZNF592, ZNF701, ZNF862, ZNHIT2

Gene list: spaglumic acid-2962
